TPI1
Homo sapiens, CM4AI KOLF21J CRISPRi Gene Perturbation Atlas, Harmonizome

Up-regulated genes (275):
NMRK1, CLEC4G, CIT, MYOT, TFAP2D, TMPRSS4, OIT3, GPBAR1, ITGAX, GRHL2, PDIA2, IRF2, UNC5A, LPCAT2, FGF10, TADA2B, RALBP1, TMEM217, GDF6, HES3, LHFPL7, KLHL6, SHROOM1, SPMIP10, FOXI2,
GOLGA6A, SOWAHB, MTNR1B, MYF5, UTS2B, ITGB7, PRR29, ACIN1, TWIST1, HBE1, ABCB5, CD226, CCDC9B, LMX1B, LDHC, ADGRG7, PCDHB11, PIK3C2B, NAPSA, TFB1M, MYADML2, RFX7, SPATA25, KRT222, HIGD1C,
LRIG1, NUDT19, RTN4RL1, RAD51B, TNMD, ABCC11, YIPF7, PRAP1, BRD9, KCNK2, MYBPC3, EBF3, NPPA, PAN3, SPTBN5, CNTNAP5, PCDHA2, DMRTC1, PRKAG3, LECT2, SERPINA5, SLC51B, CPA4, IFT88, REP15,
C7, VWA7, C7orf78, ITPKA, AXIN1, AKNA, VSIR, PLA1A, EMC2, PPP1R13B, NELFB, OR2V2, TFAP2A, OMD, NLRP5, SLC22A7, CDK13, INTS14, TPPP, LRRC43, MCCC2, SMCO3, MICOS10-NBL1, SLC25A47, FAM13B,
GTF3A, OXCT2, PLEKHG3, MPL, GPR55, EPHX1, TREH, SNX6, MSX1, ADCY4, SLC37A2, SYCP3, AGAP2, HK3, LSM12, H4C9, IFITM10, SEZ6L, ZNF207, SERTM1, THEMIS, CLPP, RAPSN, AGXT2, CAPN9,
GOLGA6C, SLC16A11, POU4F2, ENDOU, BCAS1, MCFD2, TNNI1, DRD2, OXCT1, TEX35, MR1, DTHD1, CCDC154, UFSP1, MMP20, AARS1, TMPRSS11A, C10orf88, GCNT7, H2BC1, PIGZ, DRP2, FBXL20, PAX9, ADK,
NT5DC3, NBPF10, OVCH1, CFH, C6orf58, RPS25, GPD1, SGPP1, CCN5, PLCD4, CYP26B1, UBR1, PPP1R9B, XPO7, NIBAN2, PAX6, C11orf42, CFAP107, CELA2A, OAZ3, MAP3K7CL, SLC7A9, PPP4R3C, CYP4F12, CATSPER3,
ACER1, BMX, CAPN2, CACNA1S, TEX29, VCX3A, LCN12, PGM3, ATP5F1B, MDH1, DLL4, B3GNT3, HSD17B13, AIM2, SERPINB7, ANGPT4, WFDC6, AGTR1, FYB2, H3-5, LMTK1, GPR132, AMELX, GPR62, SLC13A4,
CATSPERQ, DSG3, HRH4, TSSK4, IL19, LMBR1, LMX1A, C3orf22, PPTC7, PHC3, ASB5, GDPD5, MAGI1, TBX4, IRF7, PACRGL, SAG, FBXO15, PCDHA1, ABCC3, ADRA1B, PSMA5, C9, KCNA1, MPPE1,
GLYATL1B, TSGA13, SLC7A13, ACKR1, CACNG1, THAP7, TRA2A, SPDYE11, LAMB3, GPT, SHCBP1L, NUDT7, RIIAD1, HNF1A, COPS7A, KLK2, CST1, UBXN10, ARFGAP3, ZNF324B, STRAP, ULBP1, NAXD, SAMTOR, BHMT2,
GPRC5D, GPR75, H2BC13, FLAD1, GBX2, BMERB1, XBP1, CXCR5, LIN54, MBOAT4, SPMAP1, TEX19, TCP11, TBX20, ANKRD40CL, GPR17, TENT4B, GALNT2, SERPINB8, TUBA3D, PCDHB10, CD69, PCP2, MALRD1, MS4A18
